Gene set: CELSR2 knockdown 96h A549
Species: Homo sapiens
Database: Enrichr library L1000 Kinase and GPCR Perturbations
Set type: genes differentially expressed after knockdown, knockout, mutation or overexpression of the named gene
Resource: https://clue.io/

Up-regulated or higher (300):
PLEKHM1, NEK3, GNRH1, PCDHA2, PDCD6, PCDHB3, CD70, DBF4B, CPN1, SEMA4G, ZNF224, IQSEC3, FLJ13224, IFNA2, AFAP1, STARD8, ZNF32, ZNF277, CCDC181, UBTD1, ZNF549, FBXO40, CTAGE11P, SLC38A10, KCNA2,
TEX12, PKD2L2, DSTYK, POLDIP2, ZBED4, MUSK, DSG2, CSHL1, AP3S1, TEC, CRLF2, FOXE3, ZNF695, SPR, UBQLN3, TTC12, ACKR5, DNAJC17, PPA1, TAS2R9, MRS2, ITIH3, CD63, RPL8, H4C8,
ADAMTS20, RAC1, CCPG1, NPHP1, PNRC1, ATP5MG, MYF5, GRIP1, TSPAN2, CSH2, FRS2, LCOR, RNF14, ASMTL-AS1, NSA2, RIPOR1, ATP5PO, PCDHA5, LOC100131298, AASS, CFAP298, GRK4, MFSD6, ZPR1P1, NABP1,
TFE3, ECSIT, CYRIB, RIPK1, HDAC11, PTTG2, CLDN11, NR2E1, RARS2, SP110, MTHFD2L, INPP5B, IFT20, TP63, KRTAP4-7, F2RL2, MYO5A, OSBPL7, TRMT44, KAZN, MPG, FAABTP, CHRNB3, TBX6, TBC1D22B,
CSNK1D, RAD50, FGA, TMOD2, MZT2B, NPEPL1, ZFAND3, IDUA, MRPS7, ASIP, VIPAS39, BCO1, IFNGR2, CYP4F11, ABCG5, RPL19, EXOC7, VPS37C, SHH, ACSBG1, GADD45GIP1, LIN37, HYI, BTG4, ADGRL4,
EPHA5, PLPPR4, GAD2, FBXL18, NXF2, SCN8A, GALR1, TAFAZZIN, KCNK13, CNTNAP3B, THYN1, LOC145678, PPIAL4A, TRPC7, WIPI1, ITGB1, SLC66A3, ZHX3, LINC00588, NTRK1, CEACAM4, TPT1, ZNF174, TRO, SOX18,
CSH1, ZNF460, SKIC8, PRO2012, MTRF1L, DHPS, P4HB, ATP10A, LOC1720, GHR, INPP5E, RPL6, PDE6B, ETAA1, SH3GLB1, ZNF780B, CSF3R, CBR3, TUBB4A, FRYL, FAM106A, MYEF2, ZNF205-AS1, SLC2A1, COA7,
HS6ST1, OR2B2, NR1H4, TRANK1, ASAP1-IT1, ZNF749, LOC441204, RAB33A, JCAD, GRIN2D, CCDC88C, NR1H2, GH1, BNIP1, FBXO42, GPER1, ZNF355P, BFAR, ITGB4, PSG7, DKFZP434C153, CDH8, EIF4E2, LOC100127886, ZNF493,
FOXD3, CFAP69, CHRNB4, GTF2B, RTL8C, CNNM1, ITPA, CTDSP1, PTGER3, ZC3H7B, FN3K, AKAP5, MAPKAPK2, TAT, MMP27, ZNF287, ADRA1A, PIP, C3orf36, PMAIP1, WDR45, RBMXL2, TRADD, LOC100272216, SIKE1,
GH2, WDTC1, KCTD15, TRAPPC12, IFNA5, ADAMTS9, GPR135, IZUMO4, FAM13C, GUCY1A2, LUZP1, VASH1, KHNYN, PRO2964, GADD45A, C22orf46P, OBSL1, LMAN2, ETFDH, POU3F3, SYT17, WNT3, CREB5, RXFP3, ZNF362,
DBT, RPL27, METTL22, ZNF770, GABRB1, AGFG2, CYTH4, FAM186A, ZNF787, HSD3B1, HCCS, ZNF354A, OR2B6, PRND, PSG11, RPL7, SFXN3, ZNF674, AGRP, RPL37, SSH3, CBLN1, VPS39, FAM90A1, PSG1,
OR2J2, DELEC1, TAS2R8, BAHD1, POU1F1, SMAD5-AS1, NBR2, GDF15, ADRA1B, TTTY2, MGC2752, CCND2, RPL35A, DOP1A, DOC2A, OGFOD3, OR7E47P, GON4L, OPN1SW, LCT, ZNF132, RPS3A, SIX5, KNL1, PRPF6

Down-regulated or lower (300):
CRY2, SLCO1A2, NPAT, GIT1, CHRNE, MED31, UNG, USP39, NAA80, ELAVL3, GLUD2, LOC646934, NAGLU, BACH2, SETD2, CAMSAP1, API5, SLC35C1, DOCK1, WIPF1, MRPS12, GNL3LP1, NUDT7, MSH2, TIMELESS,
SP2, DHX34, CD40LG, STRN, GABRR1, TLR6, MIA, B4GALT2, CYP2B7P, FHL3, WNT16, ERBB3, EXOG, MIA2, JOSD1, FGF7, ADM2, PLEK2, LOC80054, PGK2, TRAF2, CDHR2, ERBB4, FOXM1, HS3ST3B1,
SNED1, CFAP20, FZR1, ADRB2, TRIM66, CACNA1B, SPP2, CMC2, PRP4K, THNSL1, PLOD3, CLCN5, SEPTIN10, NRG1, FANCC, RABEP1, CYP24A1, GFM1, ADH7, ARR3, ABI3BP, ARID4B, ZNF696, COX4I1, HJURP,
TCL6, TOP3A, MBL1P, RFX3, ADAM19, FLNB, SLC12A4, FBXO22, CNOT1, CALM1, EDIL3, TMEM80, MGAT5, ARNT, AARS1, SMPD1, PAX9, FBRS, MYBL2, RFC5, CLCNKB, GNB1L, ZNF574, MAPK13, PPP2R5D,
PRAF2, POU6F1, BARX2, PSME4, HSPA1L, HERC4, SCAPER, CSTF2, CHAF1A, MCTS1, ATXN7L1, GPATCH8, CCR1, ITGAE, ZNF197, TOLLIP, ACTR5, FIRRM, TUBG2, LTBP2, CDKN1C, CSK, DRICH1, RCE1, SAYSD1,
TIMM10, CNPY4, PICALM, PTPRC, CENPC, C6orf47, CYLC1, E2F1, NDST1, RGS3, LINC01711, OPRL1, PRDX6, ZBTB39, MAP3K10, MIS18A, CCSER2, HAUS5, RRM1, UTP25, ANTXR1, GALK2, SFMBT1, KIR2DS5, NCAPH,
LMO7, CFAP70, MCRS1, HERC3, C1orf159, TSR2, EXO1, URGCP, GP6, TNPO2, SCEL, CDKN2B, NTSR1, FER, DBH, RRN3P1, COA1, CTSV, JPH2, CDH22, CD82, PDE11A, BTBD8, AKAP8, ORMDL2,
BCL2, KIF1C, BUB1, HNRNPUL2, PMM2, SPHK2, KRT37, RFC1, RMND5A, GINS3, ADPRM, HMGB1, GART, TMEM109, DNMT1, MARS1, MNAT1, CCDC7, PARPBP, WNT8B, SF3B3, TOX4, SMAD4, DCAF17, SFSWAP,
XYLB, ASTE1, CPD, CCNT1, MED8, LHX5, BRD1, PKN1, CSNK1G2, RNF141, RAD51D, PIDD1, KHDC4, PPP2R5A, PCGF1, CALB2, AOPEP, CNPY2, TARS2, CCL24, ANKRD12, TINF2, ARHGAP11A, SRRT, ERAL1,
GCGR, HIRIP3, CENPO, CYP2A13, SIRPB1, GLE1, ACADS, MAPRE2, IPO7, MEN1, CYLC2, RRM2, NCLN, RRP7A, CDC25A, DCK, PLCB3, GMNN, MYL10, SLC22A11, HRH1, GABRG3, GTF2A2, METTL1, LRRC20,
IPO8, NUP160, SMYD5, LRRK1, PPOX, BIRC5, SEPTIN11, MYCN, LRRC14, EXTL3, PI15, CEACAM3, EEF1AKMT2, FKBP15, SHB, KCNH4, CPVL, RAD54B, THOC1, FTSJ1, ARMC6, NUP155, POLQ, CD226, PDPR,
MADCAM1, ZNF385D, DDIT3, STK11, CDC50A, MAP2K1, SH2B1, ADCY10, DBP, RFC4, CABP5, TTC33, APBB1, IKZF4, AKAP6, MRM1, ZC3H7A, LOC254896, ZNF35, STX3, ZDHHC6, ADAMTSL4, DERA, RAF1, SEMA3G
